Gene list: BRD-K28619632
Species: Homo sapiens
Database: Harmonizome dataset LINCS L1000 CMAP Chemical Perturbation Consensus Signatures
Set type: small molecule perturbation
Association: gene-small molecule associations by differential expression of gene following small molecule perturbation
Measurement: gene expression by L1000 assay

Increased expression (232):
SMARCD1, ZNF592, EIF3G, ENDOG, IQCE, GTF3C1, DENND4B, INTS9, BRD3, UNC119B, CELA2B, ZNF609, ABCC5, EHMT2, RNF123, SLC38A10, PI4KB, PBX2P1, GCN1, TRAF3, INTS3, WDR6, SLC61A1, MOK, SETD4,
NEO1, OGFOD2, RANBP3, RING1, PLTP, LRP8, EIF2B4, VARS1, PLEKHG3, SF3B4, USP21, FAM53B, DHX30, NOP14, FYCO1, HIC2, PSKH1, NAA60, USP19, DCTN2, PHLPP1, SPHK2, GTF2IRD1, ZBED1, BAG6,
IPO9, LRP4, BASP1, RAB36, PHLDB1, TMEM164, IDH3G, DUSP22, TATDN2, RNF40, PTBP1, SETD1A, MGRN1, RPH3AL, ABHD14A, VPS50, RPL4, THOC5, MTMR1, TNPO2, CLBA1, TTLL5, RCC1L, PWP2, SKIC2,
NFKBIL1, MMS19, SPAG7, SALL1, ARFGAP2, SIK2, MED22, TBC1D10B, SRF, FOXJ2, MPI, FSCN1, BRD9, ST7, RXRB, CHD1L, CTIF, NOX5, ZNF512B, SNRNP70, PPP2R5D, TRIM27, UNKL, TIMELESS, INS,
CASC3, TBL1X, VPS16, PER2, DNASE1L1, CRHR1, VPS33B, SALL2, TRAPPC14, C6orf47, TLE6, MROH9, FBXW4, PTPN18, ZBTB22, ACP2, CHD8, NKX2-1, MLST8, ENTREP3, RMND5B, PHB2, INTS5, EIF4G3, CTRL,
RUSC1, MCM7, GPR162, CST3, NOC4L, TMEM161A, SYNRG, MYO19, NAA40, ZNF282, TCF3, CCL17, PLA2G7, PICK1, PHTF1, BAZ1B, GPR137, AGO1, USP11, IL13RA1, DUSP13B, SETD5, SLC19A1, MTMR10, NOL9,
NCKIPSD, TADA3, CSTF2, E4F1, CUL7, NOP2, XYLT2, TCN1, PARP3, SGSM2, HTT, ANXA11, PHF8, SLC37A4, AARS1, TFEB, SSRP1, IP6K1, ABCF1, HGSNAT, PABPC4, LDHB, E2F3, LYPLA2, STK11,
NKIRAS2, NOTCH2NLA, HGFAC, BRPF1, UCHL1, CELP, ZDHHC18, ZNF142, MTG1, SAFB, SVIL, DNALI1, SIDT2, CS, IMPDH2, GMEB1, MRPS2, BIN3, PAEP, LRP1, ZNF692, MEPCE, KIR3DL1, CEP131, THOC6,
MUTYH, CAMKK2, ILF3, ACTR1A, CKMT2, DBN1, ZNF672, WDR59, SRGAP3, TARBP2, CFAP43, AMPD1, MED27, CXXC1, SRRT, DNAI2, WRAP53, CPA1, ARMH3, FIRRM, NUDT18, THADA, NPLOC4, SCAMP3, TBL3,
LUZP1, ACVR2B, MTOR, FAXDC2, ZDHHC4, DXO, ARHGAP1

Decreased expression (185):
PGRMC1, CEP15, ENOPH1, UFM1, CLIC4, UBE2K, TAF2, SPTSSA, CRYZ, SYPL1, EIF3M, LAPTM4A, WNT16, ZC3H15, EXT1, NAA16, HABP4, RB1CC1, AK5, PPIP5K2, ALDH3B2, CPNE3, AKAP11, RNF139, DDX18,
RABGGTB, DSCC1, ATP6V1C1, PTP4A1, SNX10, SP100, GADD45A, MRPL13, SLC25A32, ATG3, CYP17A1, KLK5, LACTB2, GSTA4, CD164, NOAZFP, PPP2CA, DUSP11, FN1, RAB8B, BMPR2, CHSY1, INSIG2, HSPE1, CFAP20,
DYNLT3, CSGALNACT2, THAP9-AS1, TMED7, DSTN, GNG12, ZBTB11, PRELID3B, PIK3C2A, MDH1, RSRC1, TMED5, CNIH4, MOB4, GOLGA5, ACYP1, AADAC, RAD21, MTX2, SNRPB2, ARF4, ACTL6A, RNF39, SLC35A5, CCNC,
DNAJB9, TIMM23, GGH, SERINC1, NPTX2, SERPINB7, PDCD10, PRPH, TMED10, IFRD1, GLOD4, ELF1, ADGRA2, AZIN1, MAD2L1, SH3YL1, NTAQ1, SGCE, DPM1, RSL24D1, CCDC68, HSPA9, COPB1, AHR, CHPT1,
TBC1D29P, TRMT11, RHOT1, POLR2K, PELI1, CALD1, PCNP, RANBP9, UXS1, DCHS1, APAF1, NR4A2, MRPL18, PDZD2, PEG10, MINDY3, SLBP, LAMTOR3, SUN1, PCNA, ANKS1B, ERBB3, IKZF5, ABCD3, LOC202181,
HSPA13, PPCS, MYNN, CD69, MPHOSPH6, HNRNPH3, CLDND1, UBA2, ETS1, RPP40, NDFIP1, CYCS, PDHX, ATG10, SGPP1, NXT2, CCNG2, NCKAP1, SERPINB9, ACTR6, MKKS, RAB2A, NUDT15, ELOC, SSB,
FKBP1A, GATM, SYBU, ENY2, LIN7C, RCBTB1, ELOVL4, CAPZA2, NDUFA5, HLA-F-AS1, SPAG9, CRIPT, AP3S1, ACSL4, RIMS2, GSTA3, CYP2J2, SAR1B, SUB1, CTNNAL1, SDCBP, RAPGEF4, C1QBP, ENTPD5, TXNL4B,
PPP1R15A, RAB11A, ST6GALNAC5, HMGB2, CDH13, TMEM14A, BCAP29, NPY6RP, TOP2A, RMND5A
